Set: AC004980.7-ASO_G0205485_01-DEGs
Species: Homo sapiens
Database: Enrichr library FANTOM6 lncRNA KD DEGs
Set type: genes differentially expressed after knockdown, knockout, mutation or overexpression of the named gene
Resource: https://fantom.gsc.riken.jp/6/

Up-regulated or higher (221):
MIR4422HG, LRRC37A5P, TRIM16L, LINC00839, PPP1R16A, FAM86JP, TRIM6-TRIM34, CCDC169, TDRP, AVPI1, PLS1, RPP40, STEAP2, HOXA1, PRSS35, NME3, LTA4H, PTGR1, TRIM6, SNORA13, PSG2, RPL17-C18orf32, RAVER2, PSG5, PAQR3,
NTNG2, ZNF433, EHHADH, S1PR1, ANKRD42, LINC02762, PARD6G-AS1, TYSND1, RTP4, GAPLINC, ARG2, ANXA3, TACSTD2, KIF9, IER3, ZNF468, AKR1C2, SLC35F2, GPR155, LIAT1, FLRT3, NRP2, CROT, CCL2, TRIM68,
SLC7A11, GBP2, CHCHD7, FGF2, HSPE1-MOB4, HRCT1, WDR12, NMRAL2P, CLXN, STAP2, TDP2, FBXO16, NOPCHAP1, ABCA1, SERPINB10, BBS1, ZNF626, MYD88, SOHLH2, CENPV, LOC101927727, MR1, MIR137HG, CIART, ZNF177,
LRRC56, PRNP, OCIAD2, TLCD1, PIERCE2, PSG4, CCDC169-SOHLH2, WFDC21P, EPHA2, EPHX1, HDIP1, ANKRD1, TP53TG1, NR0B1, SNORD42B, RAET1G, PPME1, MORN4, THAP2, THAP3, DDIT4, THEM4, DPCD, SERPINB2, TNFAIP6,
SNAPC1, MYOM2, SRXN1, IFT46, PIGH, AKR1C1, NEU1, EVI2A, SLC35A1, ADAMTS19, TXN, ENC1, PLSCR4, ZNF653, HSPA1B, UGDH, MMP15, PSORS1C1, DNAH7, GIPC2, GPX1, ARHGEF37, CCDC86, SLC16A1, TRIM21,
ZNF20, CDKN2B, SLC18B1, TAF12-DT, CLDN1, PSG8-AS1, ABITRAM, FBXO22, PCLO, TMEM158, MIR5588, APOBEC3G, PIERCE1, NQO1, TTC21A, ZDHHC12-DT, MLF1, MINDY1, EREG, SLFN12, HSPB2-C11orf52, CABYR, IFIT2, OSCP1, TSPAN10,
ZNF570, TMEM144, PPIL6, ASRGL1, SYNPO, PLIN2, SNHG8, ARRDC4, ZNF552, TNFRSF6B, SPAAR, ASAH2B, RBM47, DDIT4L, SIRT7, SEC14L2, TXNRD1, MIR4492, MT1X, APOBEC3F, DNAI4, HSPH1, CPNE8, ZNF559-ZNF177, DYRK3,
RNU4-1, PSCA, GAN, CRYM, PNP, BFSP1, PER2, THEMIS2, FTH1, PSG1, KRT34, ZNF622, CFAP263, GCLC, MOK, VAMP1, SLC16A14, GDAP1, COXFA4L3, SDHAF4, RIT1, THBS3, ELL2, POLR1C, PSG8,
SMG8, APOL3, FAM171B, IGBP1, GLA, GALM, IFIT3, POLR3G, HMGB3P6, BSG-AS1, LOC105374811, FBXO3, BAZ2B-AS1, ZNF559, IFIT1, FN3K, BTBD3, GCLM, BHLHE40, SLC2A1, DUBR

Down-regulated or lower (647):
A2M AACS AARS2 ABCB4 ABCC4 ABHD12 ABI3BP ABLIM1 ACAN ACD ACP3 ACVR2A ACYP2 ADAM12 ADAMTS14 ADAMTS7P4 ADAMTS9-AS2 ADCY3 ADCY9 ADGRB2 ADGRD1 ADGRG6 ADIPOR2 ADM2 ADRA1D
AFAP1 AGL AGPAT3 AGTPBP1 AK4 AKAP7 AKR1E2 AKT3 ALDH1A2 ALDH1A3 ALMS1 ALPK1 ANG ANKRD11 ANKRD33B ANKRD36B AP3D1 APIP APLF AQP1 AR ARFGEF1 ARHGAP10 ARHGAP21 ARHGAP33
ARID1A ARID5A ARMC8 ARNT2 ARSB ARSI ASAP1 ASH2L ATAD5 ATF1 ATF5 ATF7 ATF7-NPFF ATP13A3 ATP2A1-AS1 ATP2B4 ATXN1 ATXN10 B3GNT9 BCL2 BCL9L BLTP1 BMERB1 BOC BPNT2
BRME1 BTBD9 C1RL-AS1 C21orf58 C2CD5 CACNA1C-IT2 CALD1 CAMK2G CAPN1-AS1 CASP8AP2 CASTOR3P CCDC138 CCDC15 CCDC188 CCDC61 CCDC91 CCN2 CCNDBP1 CCNE2 CDC73 CDCA2 CDCA7 CDKAL1 CDKN2B-AS1 CDS2
CENPB CEP170B CEP55 CFD CHAF1A CHRM2 CHST15 CLGN CLIP3 CLK2 CMSS1 CNTROB COL13A1 COL23A1 COL5A1 COL5A3 COL6A1 COL7A1 COL8A1 COLEC12 COPG2 CPED1 CPQ CRCP CRIP2
CROCCP3 CRTC3 CSAD CSMD2 CSNK1G2 CSPG4 CTIF CUTALP CUX1 CYP26B1 CYP7B1 DAPK2 DCAF16 DDHD2 DDR2 DDX31 DDX50 DENND1A DENND2B DENND3 DENR DIAPH2 DIDO1 DIP2C DLGAP4
DM1-AS DMTF1 DMXL2 DNAH5 DOCK11 DOCK2 DOCK5 DPH6 DYM DZIP1 DZIP1L EBF1 EBF3 EFTUD2 EGFR EIF4E3 ELFN2 ELOC EMD EMILIN2 EML3 EPB41L5 EPN2 ERC1 ERCC3
ERCC6L2 ERGIC2 ERI3 EVC EXOC4 EXOC5 EZH1 FAM111A FAM20C FANCB FANCG FBN2 FBXL7 FBXO11 FBXO25 FBXO42 FCMR FER FGD6 FGFR1 FHL1 FLT3LG FMNL2 FOXJ3 FOXN2
FOXO1 FYN FZD6 GABPB2 GALNS GAS1 GAS7 GASK1A GFOD3P GJC1 GLIS3 GLUL GLYCTK GNAZ GNPAT GPR3 GRB10 GREM1 GRIK2 GRIN2D GRK5 GSE1 GSK3B GUSBP9 HDAC5
HECTD4 HERC1 HES1 HIBCH HIVEP3 HMBOX1 HMG20A HOXD11 HRH1 HROB HSBP1L1 HTR6 HTT HUNK IBTK ID2 IDH2 IFT80 IGDCC4 IGF1R IL15 IL17RC IMMP2L INPP4B INTS3
IQCB1 IRAK3 ISM1 ITGA11 ITPK1 JAKMIP2 JARID2 JAZF1 KAT6B KCNC4 KCNQ5 KHDC1 KIAA0319L KIAA1328 KIAA1549 KIAA1958 KIF26A KIRREL3 KLHL42 KNTC1 KRABD1 KREMEN1 KYAT1 LAMA4 LAMA5
LANCL2 LDB2 LEF1 LEPR LEPROT LINC00937 LINC01278 LINC02609 LINC03009 LOC100130691 LOC101930112 LOC154761 LOC344065 LOC730098 LONP2 LOXL3 LPAR1 LRCH2 LRIG1 LRRFIP1 LRRK1 LSAMP LTBP3 MACROD1 MACROH2A1
MAD1L1 MALL MALT1 MAML2 MAMLD1 MAN1C1 MAP10 MAP2K1 MAP4K4 MARCHF5 MARCHF9 MASP1 MBOAT1 MCM3AP MDFIC MEF2A MEG3 MEGF6 MEST MFSD8 MIAT MICAL2 MICOS10-NBL1 MIR34AHG MIR3677HG
MIR924HG MMD MME MMP11 MNAT1 MPDZ MPP1 MRE11 MRTFB MSH3 MSH5 MSH5-SAPCD1 MSI2 MSRB3 MYEF2 MYEOV MYO9A MZF1 N4BP2 NAA50 NAALADL2 NARF NAV1 NBAS NCALD
NCAM1 NCKAP5-AS2 NDRG4 NEGR1 NEK1 NEMP2 NF1 NFIB NFKB1 NHSL1 NHSL2 NKTR NR2C2 NSUN3 NT5C3A NTF3 NTM NUBPL OAF OPN3 OSBPL1A OXCT1 PALM2AKAP2 PARD3B PARP6
PATJ PBRM1 PBX3 PBX4 PCBD2 PCGF3-AS1 PCSK5 PCSK9 PDCD7 PDE3B PDE7A PDE7B PDGFD PDIA5 PDK1 PDPR PDSS2 PEX26 PHACTR1 PHF21A PHF8 PHKB PID1 PIK3CD PILRB
PITPNM2 PLAC9P1 PLD1 PLEKHA6 PLEKHA8P1 PLPP4 PLXNA2 PLXNA3 POLR1A PPARA PPFIBP2 PPP1R13B PPP6R1 PRCC PRDM5 PRIM1 PRIMPOL PRKCA PRKCE PRKG1 PRRT2 PRRX2 PRTG PSD3 PSEN1
PSMD5 PTBP2 PTGS2 PTK2 PTPDC1 PTPRA PTPRE PTPRM PTPRS PUM3 PXMP2 PXMP4 RAB28 RABGAP1L RAD51 RAD51D RAI14 RALGAPB RALGPS1 RAP2C-AS1 RASA2 RASAL2 RASD1 RASIP1 RBL1
RBMS3 RECK RESF1 REV3L REXO5 RFX2 RGMA RGS20 RIBC2 RIC1 RIPOR2 RMI2 RNASE4 RNF139 RNF213 ROBO1 ROR1 RPS6KA2 RPS6KA5 RPS6KA6 RPSAP52 RPTOR RSRC1 RTTN RUNX1T1
S1PR2 SACS SAMD11 SAMD12 SAMD4A SAP130 SCAF8 SCHIP1 SCN5A SCN8A SCRN2 SCUBE3 SDC4 SDCBP2-AS1 SEMA3A SEMA7A SENP2 SERGEF SERINC2 SETD2 SF3B3 SFMBT2 SFR1 SGMS2 SH3PXD2A
SHPRH SIK3 SIPA1L1 SIPA1L2 SIRAL2 SKA3 SLC12A2-DT SLC1A3 SLC25A21 SLC25A4 SLC30A6 SLC38A1 SLC41A2 SLC41A3 SLC4A7 SLC8A1 SLC9B1 SLCO2A1 SLF2 SLIT3 SLX4IP SMAD3 SMARCA1 SMCHD1 SNTB1
SNX24 SNX9 SOCS1 SOCS2 SOCS2-AS1 SPDL1 SPHKAP SPIDR SPRY3 SPSB1 SRGAP1 SRGAP3 SRPX2 ST3GAL3 STAC STAG3L5P STAG3L5P-PVRIG2P-PILRB STARD13 STARD9 STAT5B STK32B STK38 STK39 STXBP1 STXBP4
SUGT1P3 SULF2 SYPL2 SZT2 TBC1D5 TBC1D8 TBCK TBX15 TBX2-AS1 TCF7 TCF7L2 TCIM TET3 TEX261 TFCP2 THADA THAP6 THBD TIPIN TLN2 TMCC1 TMCO4 TMED9 TMEM107 TMEM120B
TMEM18 TMTC2 TNC TNFRSF19 TNFRSF21 TNK2 TNKS TNS1 TNS3 TOP3A TPCN2 TRAF3IP2-AS1 TRAPPC2 TRAPPC9 TRIM2 TRIM55 TRIO TRNP1 TRPC4 TSEN15 TSHZ3 TSNARE1 TSPAN5 TSPAN9 TSPYL5
TTC13 TTC32 TTC39C TWIST2 UBA1 UBE2E2 UBE2G1 UBE2G2 UBR2 UBXN11 ULK2 UTRN UTY UVSSA VANGL1 VAT1L VAV2 VCAN VDAC1 VPS13A VSTM4 VTI1A WDR48 WEE1 WFS1
WNT2 WNT5A WNT5B WNT9A WWC3 XPNPEP1 XRRA1 YKT6 ZC3H6 ZC3HAV1L ZCCHC7 ZFAND3 ZFPM2 ZFYVE28 ZNF302 ZNF346 ZNF512B ZNF521 ZNF536 ZNF618 ZNF780A ZRANB3
